Organism: Homo sapiens
Source: Enrichr library LINCS L1000 Chem Pert
Set type: genes differentially expressed after treatment with a drug or compound
Resource: https://clue.io/

Up-regulated or higher (72):
- A4GALT (alpha 1,4-galactosyltransferase (P1PK blood group))
- ABCA1 (ATP binding cassette subfamily A member 1)
- ACAN (aggrecan)
- ADCY2 (adenylate cyclase 2)
- ANKRD12 (ankyrin repeat domain 12)
- APAF1 (apoptotic peptidase activating factor 1)
- ARHGAP12 (Rho GTPase activating protein 12)
- ARHGEF6 (Rac/Cdc42 guanine nucleotide exchange factor 6)
- ARID4B (AT-rich interaction domain 4B)
- BSPRY (B-box and SPRY domain containing)
- C2CD5 (C2 calcium dependent domain containing 5)
- C5 (complement C5)
- CBLL1 (Cbl proto-oncogene like 1)
- CCDC25 (coiled-coil domain containing 25)
- CCL25 (C-C motif chemokine ligand 25)
- CD81 (CD81 molecule)
- CDH3 (cadherin 3)
- CENPC (centromere protein C)
- CLEC16A (C-type lectin domain containing 16A)
- CNDP2 (carnosine dipeptidase 2)
- CORO1A (coronin 1A)
- CRB1 (crumbs cell polarity complex component 1)
- CYP2R1 (cytochrome P450 family 2 subfamily R member 1)
- CYP2W1 (cytochrome P450 family 2 subfamily W member 1)
- DBP (D-box binding PAR bZIP transcription factor)
- DCUN1D4 (defective in cullin neddylation 1 domain containing 4)
- DICER1 (dicer 1, ribonuclease III)
- DTL (denticleless E3 ubiquitin protein ligase adapter)
- DVL1 (dishevelled segment polarity protein 1)
- EP300 (EP300 lysine acetyltransferase)
- FAH (fumarylacetoacetate hydrolase)
- G6PC2 (glucose-6-phosphatase catalytic subunit 2)
- GOLGB1 (golgin B1)
- GREM2 (gremlin 2, DAN family BMP antagonist)
- GRID2 (glutamate ionotropic receptor delta type subunit 2)
- HAX1 (HCLS1 associated protein X-1)
- HBB (hemoglobin subunit beta)
- HNF4A (hepatocyte nuclear factor 4 alpha)
- HNF4G (hepatocyte nuclear factor 4 gamma)
- HNRNPF (heterogeneous nuclear ribonucleoprotein F)
- HRC (histidine rich calcium binding protein)
- HSP90B1 (heat shock protein 90 beta family member 1)
- HSPH1 (heat shock protein family H (Hsp110) member 1)
- HUS1 (HUS1 checkpoint clamp component)
- IGHM (immunoglobulin heavy constant mu)
- INF2 (inverted formin 2)
- ING1 (inhibitor of growth family member 1)
- KRT12 (keratin 12)
- KRT13 (keratin 13)
- LINC00115 (long independently transcribed non-coding RNA 115)
- MELK (maternal embryonic leucine zipper kinase)
- NREP (neuronal regeneration related protein)
- PHGDH (phosphoglycerate dehydrogenase)
- PKP3 (plakophilin 3)
- PMVK (phosphomevalonate kinase)
- PRPF4 (pre-mRNA splicing tri-snRNP complex factor PRPF4)
- PTK2B (protein tyrosine kinase 2 beta)
- RAP2A (RAP2A, member of RAS oncogene family)
- RITA1 (RBPJ interacting and tubulin associated 1)
- RRP1B (ribosomal RNA processing 1B)
- SESN1 (sestrin 1)
- SLC35E2A (solute carrier family 35 member E2A (pseudogene))
- SMG7-AS1 (SMG7 antisense RNA 1)
- ST18 (ST18 C2H2C-type zinc finger transcription factor)
- STIMATE (STIM activating enhancer)
- TBC1D1 (TBC1 domain family member 1)
- TCF3 (transcription factor 3)
- TGFB2 (transforming growth factor beta 2)
- TRIM13 (tripartite motif containing 13)
- UBE2C (ubiquitin conjugating enzyme E2 C)
- ZNF512B (zinc finger protein 512B)
- ZNF586 (zinc finger protein 586)

Down-regulated or lower (61):
GATA1, FRYL, DICER1, AKR1C1, AP1S1, DPYSL4, LBP, ALX3, BBIP1, ADAMTS7, CALU, ABCA5, ARHGEF2, DKK3, BCL2L13, AP2B1, PRPF18, NRP1, GP2, CTAGE11P, DYRK2, APOOL, DPP6, ITPKC, AMDHD2,
AQP1, NR4A3, EED, ITCH, CCDC40, RABEPK, CDK10, FAM149B1, ITPR1, ARHGAP35, KIF5C, HTR3A, SPAG7, CARMIL1, CCDC81, TSPAN3, CLDN7, ACTL7A, C10orf95, ARAP3, DNAH6, TEAD3, CD3E, EFCAB11, IPO13,
NUMA1, PFKL, ARID5B, ASMT, KDR, API5, EPAS1, ABCA6, XBP1, ECEL1, PPP2R5D

Gene set: CPC014 HCC515 6H-ei-346-10.0
